LJP009 A549 24H-RAF 265-10
Homo sapiens, Enrichr library LINCS L1000 Chem Pert

Set type: genes differentially expressed after treatment with a drug or compound
Resource: https://clue.io/

Up-regulated or higher (16):
SLC38A1, DST, AREG, ASNS, ATF4, PHGDH, NUPR1, TSPAN4, RBKS, SHMT2, TSC22D3, TIPARP, MT1F, CARS1, MT1X, PCK2

Down-regulated or lower (6):
- LEF1 (lymphoid enhancer binding factor 1)
- CKS2 (CDC28 protein kinase regulatory subunit 2)
- GINS1 (GINS complex subunit 1)
- PRAME (PRAME nuclear receptor transcriptional regulator)
- CTSV (cathepsin V)
- COL15A1 (collagen type XV alpha 1 chain)
